Gene list: Thiostrepton
Species: Homo sapiens
Database: Enrichr library LINCS L1000 Chem Pert Consensus Sigs
Set type: genes differentially expressed after treatment with a drug or compound
Resource: https://maayanlab.cloud/sigcom-lincs/#/Download

Up-regulated or higher (245):
ABCG2, ABHD4, ABHD5, AHSA1, AKAP8, AKAP8L, AKR1C1, AKR1C2, ANXA1, AP1G1, AQP3, ARAP2, ARC, ARG1, ARMCX3, ASNS, ATF3, ATF4, ATP2B1, ATP6V0B, ATP6V1D, ATP6V1G1, BAALC, BAG3, BCAS2,
BCAT1, BLVRB, BSDC1, BTG3, CACYBP, CBR3, CCDC59, CD163, CD59, CDC42SE1, CDKN1A, CEBPG, CGRRF1, CHAC1, CHD1, CHI3L1, CHORDC1, CLDN10, CLU, COL2A1, COL6A2, COPB1, COQ10B, CRISP3, CRY1,
CSRP1, CTH, CTSL, CXCL8, CYB5R1, DCTN4, DDIT3, DDIT4, DEFB1, DENND1B, DNAJA1, DNAJB1, DNAJB4, DNAJB9, DNAJC2, DNAJC3, DNTTIP2, DUSP2, EIF2AK3, EIF5, ELL2, EMC3, ERP44, ETF1, FAM53C,
FASTKD5, FCGR3B, FOSL1, FOXC1, FOXJ3, FOXO1, GAB2, GABARAPL1, GABPB1, GADD45A, GADD45B, GAL, GCLM, GLA, GLUL, GOLT1B, GORASP2, GPM6B, GTF2B, GULP1, HBB, HBD, HBP1, HECA, HERPUD1,
HEY1, HLA-DQA1, HMOX1, HSP90AA1, HSP90AB1, HSP90B1, HSPA1A, HSPA4L, HSPA5, HSPA6, HSPA8, HSPA9, HSPB1, HSPB8, HSPD1, HSPE1, HSPH1, HTATIP2, IER5, IFRD1, IST1, JMJD6, JUN, KLF10, KLHL21,
KLHL24, KRT14, KRT5, KRT6A, LEF1, LHFPL2, LTF, LYPD1, MAFB, MAFG, MAOB, MAP1LC3B, MCUR1, ME1, MECOM, MED6, MFAP3L, MLLT11, MMADHC, MRPL18, MSX1, MT1M, NAA16, NDEL1, NEU1,
NFE2L1, NKX3-1, NPL, NUCB2, NUP153, NUP58, NXF1, OLFML3, OSER1, P4HA2, PELI1, PIR, PLBD1, PMAIP1, PNP, PPM1A, PPP1R15A, PROM1, PSAP, PSMA1, PSMA3, PSMC2, PSMC4, PSMD11, PSMD12,
PSMD14, PSME4, PTGES3, RAE1, RBM39, RGCC, RIT1, RLF, RNF10, RNMT, RRAGC, RSRC2, S100A9, S100P, SAR1A, SARAF, SAT1, SEPHS2, SERPINH1, SFPQ, SH3BGR, SLC30A1, SLC31A1, SLC38A2, SLC3A2,
SLC7A11, SNW1, SNX3, SOD1, SPAG9, SPARCL1, SPRR3, SQSTM1, SRGN, SRPRA, SRPRB, STAM, STATH, STIP1, SUCO, TALDO1, TBC1D15, TCP1, TEX10, TFG, TFIP11, TMEM41B, TSPYL2, TUBB2A, TUFT1,
TXNL1, TXNL4B, TXNRD1, UBB, UCP2, UFD1, UFM1, UGDH, USP3, USP47, WT1, YPEL5, ZC3HAV1, ZCCHC8, ZFP36, ZNF222, ZNF267, ZNF394, ZNF410, ZNF468

Down-regulated or lower (250):
THYN1, MYBL1, PSMB9, SLC35E2B, RPS6KA1, GOLGA8A, PRSS23, LRBA, ACTA2, IFITM1, OLFM4, NT5DC2, OAS3, DHCR24, KRT20, LUM, EFEMP1, DCPH1, SRD5A1, CCNB2, FOXN3, ANXA4, FDXR, RNF43, TIMM9,
TSPAN12, NREP, CCN1, COA3, F2R, C2CD5, DPM3, MLPH, LPCAT1, HOOK2, TP53I3, DKK3, RECK, WDR13, SLC4A4, PLEKHJ1, DAG1, B4GAT1, REG3A, COQ2, TRIM14, PLS1, SULF1, NEK2, TGM2,
VEGFC, ANXA3, GINS1, IMPDH2, PCNA, PYCARD, HMGB3, NT5E, NDN, PDE9A, VSNL1, NR2F1, NME3, SPARC, PNMA2, ITGA4, LGALS1, FABP1, HMG20B, TYMS, MYOF, IGFBP5, LGALS3BP, ITGA3, SUCLG2,
NAV2, GALNT12, MST1, CCL2, FAM216A, ALDH1B1, SERPINE2, GSTM3, TNS3, MMD, ICMT, SH3BP4, PON2, SEC23A, TPCN1, SLC24A3, TOX3, CCND1, ETHE1, EPB41L4B, ATP5F1D, LGR5, CALD1, MARCKSL1, GALE,
LOXL1, CAMK2N1, LIG1, ALB, TPM1, MXRA5, SPDL1, CEACAM6, GPD1L, AKAP1, GALNT7, ADGRG6, ACP6, PBX1, ARHGAP29, OXLD1, THBS2, DLGAP5, POLR2L, CCNA2, MET, EREG, CA9, PMS1, LGALS4,
TIA1, TMCO6, DEPTOR, PCYOX1L, FLNB, MYB, PLK1, PPA2, TNC, SLC38A10, GREM1, IRS1, MRPS16, SOX11, CHRDL1, BUB1, RARRES1, CAV1, TARBP1, LIMCH1, APEH, SUV39H1, PEX6, FEZ1, DDX60,
PCP4, TFF1, ALCAM, ISG15, KRT7, TSPAN4, GPR37, SLC25A4, MPI, CEACAM1, TGFA, LAMB1, NIPSNAP1, GPSM2, CDC20, CLIC3, TSEN2, IFITM3, TST, HMMR, SPG11, ADARB1, CEACAM5, PLCB4, TFF3,
TOP2A, ARMC1, ALDH3A2, REG1A, TRIP13, PTTG1, KIF4A, PAXIP1, AKT1, CCDC85B, CCNF, CDC42EP3, MSRB2, NEDD9, ZNF318, ALDH1A3, AGR2, IFI6, DKK1, FXYD3, PAQR4, KIF20A, SMYD3, COL1A2, SFRP1,
DACH1, CDC25B, ERLIN2, COL4A3, LMNB2, DDB2, THY1, TFPI2, NDUFAF3, PTGIS, AREG, GBP1, MGP, ADD3, NTS, DEFA5, ZBED2, TKTL1, CAD, LMO3, MELK, ADCY9, AGRN, MAD2L1, SCNN1A,
DUOX2, PLAAT4, CBR4, SPINK4, CCND2, ALOX5, ZMAT3, SPTSSA, FOXM1, IGFBP3, REG1B, CEP55, ASPH, POLG2, RNF128, NPY1R, THBS1, EHBP1, FST, NFE2L3, CELSR1, TPD52, NCKIPSD, AKR7A2, PEG10
